# AD-09-MD49_0.01uM

Organism: Homo sapiens
Source: Harmonizome dataset NIBR DRUG-seq U2OS MoA Box Gene Expression Profiles
Set type: drug perturbation
Association: gene-drug perturbation associations by differential expression of gene following drug perturbation
Measurement: gene expression by RNA-seq

Dose=0.01uM, 2-Chloro-4-[(3s,3as,4s)-4-Hydroxy-3-Methoxy-3a,4,5,6-Tetrahydro-3h-Pyrrolo[1,2-B]pyrazol-2-Yl]-3-Methylbenzonitrile, Androgen receptor modulator targeting AR (Novartis, 71239417)

Increased expression (21):
- RPL10A (ribosomal protein L10a)
- LCMT1 (leucine carboxyl methyltransferase 1)
- SLC12A7 (solute carrier family 12 member 7)
- VKORC1 (vitamin K epoxide reductase complex subunit 1)
- SRP14 (signal recognition particle 14)
- RRM2 (ribonucleotide reductase regulatory subunit M2)
- NDUFS2 (NADH:ubiquinone oxidoreductase core subunit S2)
- CXCL14 (C-X-C motif chemokine ligand 14)
- MAGED1 (MAGE family member D1)
- IDH2 (isocitrate dehydrogenase (NADP(+)) 2)
- LMCD1 (LIM and cysteine rich domains 1)
- RPS16 (ribosomal protein S16)
- NPC2 (NPC intracellular cholesterol transporter 2)
- PARP2 (poly(ADP-ribose) polymerase 2)
- FKBP1A (FKBP prolyl isomerase 1A)
- C12orf57 (chromosome 12 open reading frame 57)
- KLRC2 (killer cell lectin like receptor C2)
- RPL7 (ribosomal protein L7)
- IGFBP5 (insulin like growth factor binding protein 5)
- ZC3H11A (zinc finger CCCH-type containing 11A)
- PPDPF (pancreatic progenitor cell differentiation and proliferation factor)

Decreased expression (377):
PRDX4 SNAPC1 PEA15 TYRO3 TOMM22 PTDSS2 PPP5C CLMB EGFLAM GPX1 BCL9L GPX4 NDUFAF8 DYNLT3 TEAD4 FZR1 SMAGP LARS2 AURKAIP1 ITPA MAD2L2 TSPO KCTD5 SAC3D1 HACD1
EBNA1BP2 RPS19BP1 RPL36 NME2 ECE1 PIGT ZHX1 ESRRA PELO FBXW9 SPPL3 ARHGEF12 JPT1 TAGLN2 ACTR1B CDC42EP1 FAF2 RHOC EEF2 CAVIN1 SCAF1 SIGMAR1 CUTC NLGN2 MRPS26
MRPS18B SOWAHC SAE1 DOK7 RBM4B PTPN23 GSTK1 ANXA3 LRRFIP1 AP1S1 CCDC85B NME1-NME2 TXNL4A NOL7 CIAO1 PHLDA3 LIMK2 NOP56 TSEN54 HNRNPR AK1 TRAF4 PSMD8 RPL4 JPT2
BNIP1 TNFRSF12A SRRT SELENOW DVL3 SPANXB1 DIAPH1 BAX HOXA11 CORO7-PAM16 DRAP1 BRD1 TUSC2 SNN RPLP1 GMEB1 ZNF593 VTI1B RPL29 AARD ZNF428 DDOST BABAM1 SSH2 CTNNAL1
COMMD5 PLK3 YDJC ELOA EIF4EBP1 NPM3 ADRM1 COMMD3-BMI1 GUK1 YBX3 CDC123 S100A9 FGF1 ABHD14A DMKN SEC11C KDM4A TFDP1 TMED3 UBE2M CLDND2 CITED2 SCFD1 POLR2C MYOF
GORASP2 C6orf15 NHP2 POFUT1 PGAM5 POP7 CLIC1 BYSL CAV1 NUB1 SPATA20 NME4 TUBB6 SMARCD3 SLC25A39 PSMD3 PIGU SMDT1 OAF AJUBA PQBP1 TARDBP HYAL2 PCGF2 NUTF2
BCL7C RPL8 CYB5R1 OAZ2 PATL1 LSM10 CENPO NCBP2AS2 CLIP4 MYT1 ARF6 COTL1 SMIM13 ITPK1 TSSC4 STAT6 DUSP12 ZNF791 VASP FAM32A COL27A1 METTL2B NENF FOCAD NUDCD3
PPP3CA OAZ1 GTF2H3 SYNJ2 SRMS LINC02762 LRRC58 LAMC3 OTUD5 APOL1 ETS1 ASCC3 PLAAT1 RRS1 TMEM74B MFSD2B PLAUR GNB1L EFR3B CCNQ ZSCAN21 MCAM TGM1 CEP85 ISOC2
CCDC107 MRPL12 TSC1 IL32 PLA2G15 PARL FLAD1 NUP35 MAPKAPK5 ATP5ME TENT5B IMMT RNASE1 DDX46 IGFBP4 DYNLL2 ZNF579 CSRP1 ZBTB14 LOXL2 RELL2 ZNF286A DUSP16 MPP3 RPL21
TMX2 GNG5 TFIP11 EARS2 DUSP3 MYBBP1A CSNK1D RSAD1 TCFL5 CCNI MAPKAPK3 CCDC12 SLC25A13 DCTPP1 MT2A MYDGF RIPOR1 CLCC1 POLR2I SRPK1 IL18 CEP170B COMT ARMC10 ZNF260
GPBP1L1 PLK2 LRP6 BCAP29 ABL1 TSR1 MZT2A PTPRK TSNAX CDC25A ELMO2 DAPK3 LY6E CCDC88A MOSPD1 WDR73 LMAN2L PTPRF SLC52A2 GRID1 STUB1 CD320 MACO1 FBN2 AP2A1
PPAN-P2RY11 DPH7 AOX1 SDC4 PYURF RFTN1 SETD9 TEX2 UBXN6 COLGALT1 TXNRD2 LCAT TMED9 PSIP1 LAYN RIOX2 C19orf12 AGFG2 NUBP2 CCZ1B NDUFS3 LTAP1 ST3GAL2 ZMAT5 BBIP1
CDC25B TIMM10B SYNGR2 EPB41L1 TMEM184B PITX1 MBOAT7 TRAPPC10 CDH24 KIF23 RNPEPL1 HOXB7 SLC9A3 KATNB1 C5orf24 HEMK2 QRSL1 DAAM2 PPIF MOB3B KCTD6 SGTA ARFGAP1 NFATC3 TCHP
INPP5A TBL1X RPL7L1 ACTN1 NACC2 NSMCE4A MISP CHORDC1 CGB3 CCDC86 PFN2 IKBKG FKBP4 MAN2B1 FJX1 MLF1 MUL1 RNF145 MYL9 MYCBP CXXC1 PPP1R14B CTNS TIA1 EDARADD
PPP1R12C NUDT13 AP5S1 BAG3 GIPC1 STMP1 CAMK2G UNC50 TRPC4AP MRPS34 GDF11 ITCH SNX1 DONSON HOXC9 ZNF839 MAP3K14 ALKBH5 RBM14-RBM4 SFMBT1 PCBD1 LEF1 AGAP6 SRSF9 NFKBIB
PAM16 NXT1

Link: https://pubchem.ncbi.nlm.nih.gov/compound/71239417
